# BD-69-GX17_0.1uM

Organism: Homo sapiens
Source: Harmonizome dataset NIBR DRUG-seq U2OS MoA Box Gene Expression Profiles
Set type: drug perturbation
Association: gene-drug perturbation associations by differential expression of gene following drug perturbation
Measurement: gene expression by RNA-seq

Dose=0.1uM, 5-Iodotubercidin, Adenosine kinase inhibitor targeting ADK, AK1, AK2, AK4, AK5, AK3, AK7, AK8, AK6 (Novartis, 97297)

Increased expression (14):
- PPDPF (pancreatic progenitor cell differentiation and proliferation factor)
- RPL31 (ribosomal protein L31)
- KRT17 (keratin 17)
- EIF5AL1 (eukaryotic translation initiation factor 5A like 1)
- CLPP (caseinolytic mitochondrial matrix peptidase proteolytic subunit)
- HSPB1 (heat shock protein family B (small) member 1)
- ATOX1 (antioxidant 1 copper chaperone)
- BOP1 (BOP1 ribosomal biogenesis factor)
- TRMT112 (tRNA methyltransferase activator subunit 11-2)
- LAS1L (LAS1 like ribosome biogenesis factor)
- SNRPB (small nuclear ribonucleoprotein polypeptides B and B1)
- WDR46 (WD repeat domain 46)
- FBXW5 (F-box and WD repeat domain containing 5)
- POLR2F (RNA polymerase II, I and III subunit F)

Decreased expression (23):
- RRM2 (ribonucleotide reductase regulatory subunit M2)
- TGIF1 (TGFB induced factor homeobox 1)
- SAV1 (salvador family WW domain containing protein 1)
- DHRS2 (dehydrogenase/reductase 2)
- MT2A (metallothionein 2A)
- HBP1 (HMG-box transcription factor 1)
- ZNF346 (zinc finger protein 346)
- RPS12 (ribosomal protein S12)
- TLCD1 (TLC domain containing 1)
- PDS5B (PDS5 cohesin associated factor B)
- FSTL1 (follistatin like 1)
- ARHGAP29 (Rho GTPase activating protein 29)
- PRKD3 (protein kinase D3)
- DAB2 (DAB adaptor protein 2)
- STAG2 (STAG2 cohesin complex component)
- EIF1 (eukaryotic translation initiation factor 1)
- DHX36 (DEAH-box helicase 36)
- LDHA (lactate dehydrogenase A)
- GSTT2 (glutathione S-transferase theta 2 (gene/pseudogene))
- LDB2 (LIM domain binding 2)
- UBL3 (ubiquitin like 3)
- OGA (O-GlcNAcase)
- POFUT2 (protein O-fucosyltransferase 2)

Link: https://pubchem.ncbi.nlm.nih.gov/compound/97297
